Organism: Homo sapiens
Source: Harmonizome dataset CM4AI KOLF21J CRISPRi Gene Perturbation Atlas
Set type: gene perturbation
Association: gene-gene perturbation associations by differential expression of gene A following perturbation of gene B
Measurement: gene expression by RNA-seq

Increased expression (199):
CHRNA6, CABP4, GABRR3, PRH2, TGM3, TBX22, ITPKA, IGSF6, SHCBP1L, CD48, IL40, FAM131C, GLT6D1, HKDC1, FLACC1, CARD18, CPLX4, MRLN, DPY30, COXFA4L2, DNAJC5G, CNTNAP4, ZDHHC6, CHRND, PDYN,
MUC1, AKR7L, TRH, NANOS2, SCN2A, SPATA31A6, CELF6, DUSP10, GJB3, PSCA, MAGED4, WNT8B, SPINK13, MUC20, GRIN2C, TRPC5OS, GID8, SMIM5, C1orf146, PCDH8, KCNJ5, CSMD3, SLC23A1, CD300A, TLX2,
MYCT1, STRA8, TRPV5, CSNK2A3, USP26, SPMIP10, CLXN, PLAAT2, MYOCOS, TMEM275, H1-3, H1-6, GBP6, TMEM276-ZFTRAF1, WDR97, H3-4, DRC5, CIMIP3, H3C13, SPAAR, GREP1, PEAK3, TMEM225B, DNAAF6, GPR35,
FOXN4, ZNF609, RLBP1, TAS2R5, WEE2, NCBP2L, FER1L6, OR5P3, TMPRSS11F, CD6, CAPN11, AKR1D1, GATA2, ZG16B, FGFBP1, PLB1, ATP2B3, NPIPB9, SLPI, GOLGA6L4, NPAP1, KCNA6, ENTPD8, PCDHGA3, MUCL1,
MUC17, IL1A, KISS1, HOPX, PATE4, C16orf78, F2RL2, CLRN1, CYSLTR1, CDHR5, CCL17, KLF1, PRKD1, WFDC9, HAVCR1, KLK15, KLK14, FBXO47, PENK, TYMP, LY6G6D, CSNK1G1, OR8J1, PLA2G2C, ADCY4,
LRRN4, INSM1, NT5C1A, KLK2, SPATA9, NLRP14, FGR, KCMF1, C7orf33, GSTA1, OTOP2, SRD5A2, SPACA7, CLCA1, AQP1, PTCRA, ABCD2, FOXP3, STOML3, PADI6, NKPD1, CHRDL2, IRX4, ISLR2, NPR3,
PCDHGA12, MYL4, AMER3, NUTM2F, CH25H, ACSM4, PRSS54, GFI1B, SHOX2, C1orf216, OR56A1, RBL1, COIL, CLUL1, DHX37, HGH1, ANKS1B, ATP6V1A, ADRA1D, LRRK2, DTWD2, RNF6, INHBA, LACTB2, YIPF3,
CELSR3, OPTN, NUDCD1, PDE5A, TFB2M, FBXL7, TWF1, TBC1D22B, AMPD3, CPAP, POLA1, NXT2, KRABD4, TXNDC16, MARK3, FBXO45, TBC1D15, CHST12, UBE2Z, FOXO3, ALAS1, FAM3A, QTMAN, DNAJA3

Decreased expression (89):
EFNA5, AK9, ASIC1, TMEM61, PCP4, ZNF600, CDC26, NFATC4, SLC5A10, KCNH6, TM6SF1, INSIG2, PRRT4, ALDOB, NPIPA8, ACOT12, BDNF, RASGRF1, APOA1, H4C13, IQCN, NAT16, TRIM72, VSTM2A, APOBEC4,
LECT2, MSX1, ZBTB16, ACOT1, NPFF, CCR3, DLK1, CCDC68, LRRC8C-DT, POTEF, KMO, GPR150, BHMT, PCDHGC3, CCDC158, SMIM22, ZFP92, CSPG5, PCDHGA5, ZNF471, SHISA2, YME1L1, CPNE2, DNAI1, CRYAB,
BTG2, UBXN11, ERGIC2, ALPL, LYPLA1, RAB5A, PLAAT5, HDAC5, LIF, ARL11, PNPO, CNTN3, ALK, RABGAP1L, FAM20A, PTPRU, CR2, PLD3, ACOT9, DAPK1, PXMP4, PDPN, RPF1, ZNF708, ADGRL4,
ADAMTS9, SLC7A10, OAZ2, SAP30BP, FEZF1, FBXW11, PFKFB2, C5orf47, ZNF814, MITF, SFRP5, WNK3, BCL10, SNRNP35

Gene list: RECQL5
RecQ protein-like 5. The protein encoded by this gene is a helicase that is important for genome stability. The encoded protein also prevents aberrant homologous recombination by displacing RAD51 from ssDNA. Three transcript variants encoding different isoforms have been found for this gene. [provided by RefSeq, Jul 2011] (NCBI Entrez Gene Database, 9400)
